Gene list: CPC004 HA1E 6H-amoxapine-10.0
Species: Homo sapiens
Database: Enrichr library LINCS L1000 Chem Pert
Set type: genes differentially expressed after treatment with a drug or compound
Resource: https://clue.io/

Up-regulated or higher (70):
ACTB, ADCY9, AGL, AK2, AKR1C1, ALDH4A1, AP2S1, AP3S2, API5, ARHGAP33, ARHGEF7, ATP5MG, AURKA, BNC2, CACNA1D, CACYBP, CBFA2T2, CDC42BPA, CHRDL1, CLCN7, COCH, CSK, CYP2R1, DCPH1, DHTKD1,
DLGAP4, DOCK9, DSG2, ECD, EIF1AX, EIF5, ELP4, EPHA3, EPRS1, ETS2, FRS2, GCAT, GNB5, GPER1, GREM2, GYG2, GYS1, H2BC8, HEMK1, HTR3A, INHBE, INO80B, IPPK, ITIH3, KARS1,
KDM3A, KDSR, MAP2K2, MEIS3P1, MTMR7, NAXD, NBR1, NCR3, NOTCH1, NPDC1, OSBPL7, PPP1R17, PPP2R5D, PRY, PSG3, ZNF93, ZNHIT1, ZNRF4, ZPBP, ZRSR2

Down-regulated or lower (77):
AGO1, NR4A3, DOCK6, NRXN3, ASPH, CAPRIN1, DMD, ALDH9A1, ENPP1, APMAP, HTT, DKK3, REX1BD, CCNC, APOOL, GDPD5, TSKU, GPATCH1, KLHL35, ADCK2, EPB41L1, OR2W1, EIF2S2, CBX3, OR10J1,
BNIP3, WASHC3, DDO, GRN, ANK1, PPP1R13L, PAIP1, KCNK5, AFF1, TRAM2, SPDL1, CCDC25, FBXO7, ADRB3, ARID5B, CLEC1B, CHD7, ITGBL1, CDC14B, CLDN7, BCR, RELB, SH3BP5, JAG2, PKLR,
HHEX, CHML, DPYD, TRIM23, BRD4, HEY1, CASP1, CLEC16A, ZNF10, DECR2, DPT, EPHA2, DLG3, BCLAF1, NOLC1, PIH1D1, CTBS, MYCBP2, DNAJC12, BICD2, CACNB1, EZH2, TAFAZZIN, PRB1, ALDOA,
L1CAM, AKR1C3
